OA-74-FH10_0.01uM
Homo sapiens, Harmonizome dataset NIBR DRUG-seq U2OS MoA Box Gene Expression Profiles

Dose=0.01uM, Losartan Carboxaldehyde, Cyclooxygenase-2 Inhibitors;Angiotensin AT1 Antagonists targeting AGTR1, PTGS2 (Novartis, 9802264)

Link: https://pubchem.ncbi.nlm.nih.gov/compound/9802264
Set type: drug perturbation
Association: gene-drug perturbation associations by differential expression of gene following drug perturbation
Measurement: gene expression by RNA-seq

Increased expression (63):
NDUFA11, TMEM258, LGALS1, RPL35, RPS9, RPL30, RPL10A, FAU, RPS14, SNRPD2, RPLP2, PHPT1, RPS16, COX8A, RPS5, RPL5, UXT, RNF181, RPL18A, RPS19, UBC, NENF, RPS3, BLVRB, S100A6,
RPL28, C12orf57, S100A2, MRPL41, NDUFB11, COX6A1, SIVA1, PFDN5, ZNF90, LSM7, NNMT, SERF2, EIF3K, PITX1, PSMB6, SMDT1, SSR4, MAD2L2, CUTA, NME1-NME2, UQCR11, PSMA7, NDUFB7, RPL8, LAMTOR4,
NDUFA13, GUK1, DPM3, NDUFS6, MZT2B, CENPM, RPS10, C19orf33, PRDX5, SSNA1, NDUFB9, URGCP-MRPS24, DGCR6L

Decreased expression (1):
NUDT4
